CPC002 HA1E 24H-bp 554 maleate-10.0
Homo sapiens, Enrichr library LINCS L1000 Chem Pert

Set type: genes differentially expressed after treatment with a drug or compound
Resource: https://clue.io/

Up-regulated or higher (136):
AASS, ACTL7A, ADRA1A, ANKRA2, ARHGEF12, ATP1B1, AXIN1, BRD3OS, BTF3P11, CDK18, CEP76, CMAS, CNOT4, COPS7B, CPD, CTNNAL1, CUL9, CXCR5, CYP2E1, DIPK2B, DNMT1, DPF2, DYNC1LI2, EHD2, EI24,
EID1, ELOVL6, ETS1, FASTKD5, FOXM1, GPR161, HFE, HSPG2, HTR5A, HUNK, HUS1, ID3, ID4, IDUA, IGFALS, IGHM, IGHMBP2, IL16, IL6ST, INO80B, INPP5B, IREB2, ITCH, ITGA2B, ITGB1BP1,
ITSN1, KAT7, KAT8, KATNA1, KAZN, KCND3, KCNF1, KCNQ2, KDM4A, KDM6A, KIF22, KIR2DS5, KRT5, KRT6A, LDLRAP1, LHCGR, LHX1, LIN7A, LMX1B, LRTM1, MAPK14, MEAK7, MFNG, MLEC, MLN,
MLNR, MOG, MPZL1, NASP, NEMP1, NFKBIB, NPDC1, NPEPL1, NPRL3, NPTN, NPTX1, NR3C1, NRG1, NRP1, OGT, OSBPL7, P2RY13, PATJ, PAX4, PCNA, PDE4DIP, PGAM1, PHC1, PHKA1, PKLR,
PLCE1, POU3F2, PPFIBP2, PPIA, PPIC, PPP3R1, PRPF18, PRPF4, PRR14, RBKS, REEP4, RPA1, RPAIN, RREB1, SEC63, SIGLEC8, SNX11, SOS2, SPICE1, ST8SIA2, TADA3, TAF9B, TAFAZZIN, TBC1D1, TCFL5,
TCP11L1, TIMP3, TJAP1, TRAPPC6A, UBR7, USP15, WASHC3, WDR7, WSB1, XPNPEP1, ZCCHC24

Down-regulated or lower (81):
CEP83 B4GALT3 ATG3 TOP2A ASAP3 CSNK2A1 ADGRB3 DHRS2 NTRK2 DENR CLXN DEXI ARHGAP25 CDK1 ILK ATXN7L1 BABAM2 ERG HCN2 DOK4 GYS1 ASMTL CDC37 DDR2 KLF3-AS1
ANKMY1 ADCY2 CPS1-IT1 PPP1R17 ARTN ARMCX6 GATA4 TNFRSF4 ADM CYP2A7 HLA-DOB CEP135 CREBBP HADHB BLNK CPS1 GPATCH8 COMT CGREF1 RACK1 BLOC1S1 CASP2 CORO2B EPHA7 CSNK1A1
BEND5 AGAP2 DOCK5 TOR1A CCR9 BFSP2 DSCR4 HCG4 ARMH3 ATPAF2 PRKAR1B FAM163A C6orf62 ACYP2 CSH1 EHD1 NMT1 PUM2 CIB2 CACNB1 CRB1 DEPDC1 KCNJ5 ZNF862 DEPDC5
CARD10 BNC2 CD6 ABHD5 GSDME CLDN7
